NRL DEFICIENCY MOUSE GSE8972 CREEDSID GENE 657 DOWN
Mus musculus (genes given as human orthologs), ChEA3 benchmark signatures

Content: genes that go down after a single transcription factor is knocked out, knocked down or overexpressed (GEO study)

Genes (268):
ABCA4, ABCD3, ABCF1, ABHD14A, ACO2, ACVR2B, ADCY6, AGRN, AHCYL1, AKAP1, ALDOA, ALDOC, ALPL, ANKRD33B, AP1B1, AP2A2, AP2M1, AP4S1, ARHGEF25, ARL2BP, ARL3, ARL6IP1, ATF4, ATG16L1, ATP1A1,
ATP1B3, ATP6V0E2, B4GALT1, BASP1, BBS9, BIN1, C1QC, CACNB2, CADM1, CALB2, CAMSAP1, CCNA2, CCNDBP1, CD164, CD276, CDR2, CERK, CFL1, CHCHD10, CLK1, CNGA1, CNOT1, COG6, COL17A1, COPA,
COX6C, COX7C, CPE, CPT1A, CRX, CST3, CTSF, CUL3, CUL4A, CYC1, CYTH2, DALRD3, DCTN1, DCTN5, DDAH2, DDB1, DDHD1, DDIT4, DESI1, DLG1, DLG4, DNM1, DNTTIP2, DRD4, DYNC1H1,
EEF1A2, ENTPD4, EPN1, ESD, EXT1, FAM107B, FAM120A, FAM3C, FLCN, FRYL, FTH1, GABBR1, GADD45A, GAPDH, GAS5, GAS6, GET4, GHITM, GLDC, GNAT1, GNAZ, GNB5, GRINA, GSK3A, GSTP1,
HIF1A, HMGN1, HSP90AA1, IER3, ITM2C, ITPK1, JARID2, KCNB1, KDM3B, KPNA3, LAMP1, LDHA, LGMN, LLGL2, LMO1, MAP4K3, MAP7, MAX, MBNL1, MED22, MEG3, MIF4GD, MKNK1, MLF2, MT3,
MYO7A, NAV2, NDRG1, NDRG3, NDRG4, NDUFB5, NDUFB9, NDUFS2, NDUFV1, NEUROD1, NPEPPS, NPY, NR1I4, NREP, NRL, NT5E, OPN1MW, ORMDL3, OTUD7B, OXCT1, PCBP2, PCSK1N, PCSK2, PDC, PDE6A,
PDE6B, PDE6G, PFKL, PGAM1, PGK1, PHC2, PIAS3, PIGQ, PIGS, PIP4K2C, PISD, PITPNM1, PKIG, PKM, PLA2G7, PLK3, PLXNA2, PMM1, PNKD, PNRC2, POLR2K, PPEF2, PPP2R2B, PPP2R5C, PRKAB1,
PROM1, PRPH2, PSD, PTOV1, PTP4A3, QARS, RAB28, RAMP3, RBFOX2, RCAN3, RCVRN, REEP6, RHO, RHOT1, RHPN1, RNF10, RNF145, RNF167, ROM1, RPL10A, RPS11, RPS6KA2, RRAGA, RRP1B, RS1,
RSRP1, RUFY3, SAG, SARAF, SCARB1, SDHD, SEM1, SENP3, SIRPA, SIRT2, SLC25A25, SLC27A1, SLC2A1, SLC44A1, SLC4A3, SLC4A7, SMDT1, SMPD2, SNAP25, SNCB, SNHG6, SNRK, SNRPB, SNTA1, SPOCK2,
SSU72, STARD7, STOM, STX3, STXBP1, SUN1, TCP11, TIMM44, TMEM106C, TMEM229B, TMEM230, TNFSF12, TNPO1, TNPO2, TPP1, TRAFD1, TSPAN7, TSPYL4, TUBB4A, TULP1, TXN2, U2AF2, UBC, UNC119, UQCR10,
UQCRC1, UQCRH, UQCRQ, USP19, USP33, VIPR2, VOPP1, VPS37C, VRK3, VTN, WBP1, WBP2, WDTC1, YBX3, YIPF3, ZC3H3, ZDHHC16, ZFP36L2
